icSARS CoV_7Hour_None_GSE37827
Homo sapiens, Harmonizome dataset GEO Signatures of Differentially Expressed Genes for Viral Infections

Study: GSE37827
Link: http://www.ncbi.nlm.nih.gov/geo/query/acc.cgi?acc=GSE37827
Set type: virus perturbation
Association: gene-virus associations by differential expression of gene following viral infection
Measurement: gene expression by microarray

Increased expression (300):
CEP128, EIF2S3, PRKAA2, PDE3A, FIP1L1, KNDC1, CNTRL, DCBLD2, XBP1, CPA1, TSHZ1, LIN54, ARGLU1, XRCC6, UBN2, ABRAXAS1, FAM168A, FOXQ1, PIK3C3, WASF2, PDE4DIP, ANKRD26, RTKN2, SMARCC1, MTF1,
TTYH2, VWA8, ANKIB1, CXXC5, ITGB5, MLLT10, CD55, ABCB4, STRA8, ZNF658, RHOQ, DYNC2H1, ARL15, PDE4D, CLIC2, ZNF770, MOB1A, TRMT9B, SOX15, ATAD1, MGC27382, ZNF280B, SPATA8, TMX4, ZNF148,
ARL14EP, HSD17B7P2, PAPOLG, EFCAB11, TESMIN, AQP4, PTPDC1, BCAS3, TET2, NEXN, RPL35A, PIP, RAB21, NF2, CPZ, MTR, UMPS, PACS1, GIGYF2, PCK2, MESD, ERVH-4, SNX29P2, CRBN, TOB2,
PPP1R13B, RFX3, NHLRC3, KLC4, ARPC5, NMNAT1, ZNF776, LIFR, ZNF585B, PRR5L, SLF2, LCOR, EIF2A, ARHGAP11A, BAIAP2L1, ENAH, GTF2H5, EPOR, PLEKHH2, GUF1, CDKL2, YLPM1, CBLB, PLA2G12A, PARD3B,
CCDC171, LPL, CAPN3, METTL2B, KCND3, ARL1, SH3RF1, WDR36, ISL1, MTPN, SLC28A3, PLA2G7, TPGS2, MICAL1, AFF1, PRCC, ECRG4, AHCTF1, IL2RA, SCG2, MFGE8, GTPBP8, ABCB7, DMXL2, LOXL4,
DNAH17, MAPDA, CEP152, SPOP, EXOC4, KAT6B, DNAH11, ADAM6, SLITRK6, PIK3R1, CX3CL1, JCAD, RASSF8, THEM4, NAPG, IFT54, TMEM42, HK1, PRDM14, LEPR, DTHD1, MSRB3, LOC100653247, DTD2, KCNMB2,
CCNT1, LNX2, HIRA, BUD13, KLHL20, GRIA2, INPP5F, MDM2, PRB2, LMBRD2, STXBP4, TOR1AIP1, AP3M1, NGLY1, SSTR4, GOLM1, NCKAP5, VCPIP1, FAR1, EDN1, SLC6A9, ZRSR2, RGS1, PLEKHA2, SI,
TUBD1, ZNF841, MIR100HG, CALCR, DENND5B, ZMYND11, EIF3F, SKI, CHD9, TOX4, GSE1, PLPPR3, FOXL2, PTPN21, TMEM89, SAV1, LRP1, ETV6, IPO5, CHMP3, KLRD1, ATP11B, TBL1Y, STOX2, CTAGE11P,
MTRF1, LOC100505478, TMEM185B, ZNF683, SIM2, CDNF, PMEPA1, PLXNA2, ZBTB43, RPL7A, USP15, TRIB3, FBXO11, SP1, PRPSAP1, OLA1, SLC26A2, INPP5K, NFIA, OR1L4, PTPN2, PTGR3, PARP14, CHRAC1, CELF4,
KIAA1958, TAOK1, ZRANB1, NOS1, MMS22L, SNTB1, ARHGEF6, HFE, PHACTR4, AHNAK2, BSN, SUMF1, NEK2, ANKH, ANKRD17, AKIRIN1, ASH2L, CFAP92, JAK1, NEURL2, CDC40, CRB1, PROS1, FAM169A, RBP5,
TTLL5, PURG, PAG1, SLN, WASHC2A, RWDD1, MAPK9, TMX1, AKAP8L, COL1A1, MAP3K11, BRWD1, WNT8A, RPL13A, TREM1, CHMP4B, RXRG, HADH, TMEM67, SETX, VAV3, EAF2, TEX13A, CDCP1, EGLN1,
STXBP5, GRM1, MPP7, RCN2, RALBP1, ZFYVE1, BRCA2, HAX1, ZNF704, ZNF790, PDE1C, MAGI3, TMEM225, THBS4, NKAPP1, CHP1, MIA2, KLF13, SLC37A1, ZNF354A, TBC1D22A, SLC1A1, COA8, SCGB2A2, FMO4

Decreased expression (300):
LBX2, XKR5, PVRIG, CTSK, NLRC3, MYBPC3, NEURL3, FSHB, HAND2, TBX19, ZNF273, IGF2R, SLC22A24, IQCF1, SLC22A11, PSG1, TSKU, ZP2, ATP6V1H, GLRA2, VRTN, UPK3B, FN3K, MFNG, KIF25,
ZFPM2, EPPIN, KCTD4, ZNF251, OR5F1, NHLRC4, GNG2, LAIR1, SOX30, UBQLN3, STMN2, SNHG14, CA6, SLC34A1, CTCFL, TRPM6, ZBP1, MBD4, KLB, PRR18, SDC3, GSTA1, PRSS27, RNF139, FRMD8,
PAPPA, HTR1A, ABI3, INSM1, ELAVL4, TBX20, DPY19L1, S1PR3, TRDN, CR1, STX1A, CALHM1, IRX6, FMO9P, PKHD1L1, TTLL6, ERV3-2, ANAPC4, ZIC1, HIF3A, TMIGD2, KCTD10, NFASC, TRIM62, FCGR3B,
PTGER2, ITPR2, TFEC, FETUB, UNQ6494, CFAP68, ANGPTL7, IL1RAPL2, GNL3, C16orf86, OR2A14, KCNQ5, GJD2, TSTD2, GDI1, BOLL, CPNE7, FSCN3, ZNF497, CDH2, IGFL2, C2orf80, FCGR2B, CHRD, ITGAL,
QTMAN, OR2H2, ROR2, LOC100289230, RGS11, OLIG1, HOXB3, TRHR, OLIG2, PCF11, GIGYF1, ZBED11, CHL1, PDE7B, LINC01554, WDR93, SFRP1, PDX1, TRAPPC11, TNFRSF14, SH3BP2, WNT1, PKD2L1, DACT3, TCP10L,
MTUS2, IVNS1ABP, TNN, PTP4A2, TRARG1, FAM182B, PLA2G2D, POTEE, RPL36A, FASTKD2, ZNF135, DCD, CHMP4C, KLF6, OR5AP2, TRIM49, APOL3, MLLT6, CD300LD, OPRPN, FLJ36000, MATCAP2, OR6M1, NETO1, MTMR9LP,
IL2RB, AOC3, LOC100132154, IGSF21, LRFN5, CLCNKB, MYSM1, TENM3, SLX1A-SULT1A3, CLCN1, CRKL, LIPF, PRODH2, AIPL1, PLEKHG4B, ZNF319, SAP30, LAYN, KCNMA1, NPY6RP, LOC100130950, KRT74, ZMYM2, VDAC2, TMEM204,
TSHZ2, SPART-AS1, CELA1, ZDHHC11, PLCH2, ST8SIA3, LOC285740, DOK3, MARCHF9, ATP1B2, DGKZ, PENK, CMTM5, PLK5, PROCA1, CYP8B1, LCN15, ACR, SYT8, LOC100130264, CD38, RBMS2, PPFIA4, POM121L1P, SLFN12,
YJU2B, ADARB2, C4B, ZNF449, SLC18A1, ADAMTSL1, ERVW-1, SERPINE3, IL25, PITPNM3, NCALD, STAB2, ECM2, MEP1A, TMEM40, RARA, LATS1, TFAP2B, ZNF577, STAT6, PEX5L, TTC28-AS1, NAPSA, SRCIN1, RINT1,
GIPC3, BTNL10P, CYP3A43, AHSA2P, SYT9, ANKRD30BL, MTCL2, PODN, LDOC1, OR8G2P, CXorf58, OR6A2, BTK, ADAMTS20, MIR1-1HG, FGF17, KCNJ12, TMEM105, GSDMB, SEMG2, EPM2A, CCNL1, STMN4, TRPM3, SRRT,
PAN2, CLIP3, TESPA1, DNAJC4, METTL25, SGCA, CDH23, CLASP1, RFLNA, LOC100286922, CYP1B1-AS1, WFDC1, SYT14, GCN1, HACD4, P2RY13, GOLGA8IP, UPF1, EPM2AIP1, RCSD1, KRTAP9-2, CCNL2, SOX10, ELOA2, TRIM10,
AVPR2, GNAI1, MUC12, SLIT1, FOXF1, ALPL, MMP12, GBF1, ACACB, CCDC93, LOC644189, ISLR2, AKR1C1, DRP2, ZIM3, NOVA2, PRSS21, ATG9B, CA8, SLC25A45, LMTK1, COL27A1, ADCY7, SLC22A1, SCGB1D2
